Organism: Homo sapiens
Source: Harmonizome dataset Tahoe Therapeutics Tahoe 100M Perturbation Atlas
Set type: drug perturbation
Association: gene-drug perturbation associations by differential expression of gene following drug perturbation
Measurement: gene expression by RNA-seq

Increased expression (100):
- PDE10A (phosphodiesterase 10A)
- TRIO (trio Rho guanine nucleotide exchange factor)
- ZC3HAV1 (zinc finger CCCH-type containing, antiviral 1)
- FN1 (fibronectin 1)
- SERPINE1 (serpin family E member 1)
- MYH9 (myosin heavy chain 9)
- MAP4K4 (mitogen-activated protein kinase kinase kinase kinase 4)
- ARRDC3 (arrestin domain containing 3)
- PTK2 (protein tyrosine kinase 2)
- CD44 (CD44 molecule (IN blood group))
- LOC112694756 (uncharaterized LOC112694756)
- PALM2AKAP2 (PALM2 and AKAP2 fusion)
- NAV2 (neuron navigator 2)
- ERRFI1 (ERBB receptor feedback inhibitor 1)
- FAM13A (family with sequence similarity 13 member A)
- WTAP (WT1 associated protein)
- CCDC88A (coiled-coil and HOOK domain protein 88A)
- ACSL3 (acyl-CoA synthetase long chain family member 3)
- SLC6A6 (solute carrier family 6 member 6)
- NIPBL (NIPBL cohesin loading factor)
- NCOR1 (nuclear receptor corepressor 1)
- COL6A3 (collagen type VI alpha 3 chain)
- FXR1 (FMR1 autosomal homolog 1)
- FMNL2 (formin like 2)
- NKD1 (NKD inhibitor of Wnt signaling pathway 1)
- ALK (ALK receptor tyrosine kinase)
- MRTFA (myocardin related transcription factor A)
- RPL34 (ribosomal protein L34)
- CSNK1A1 (casein kinase 1 alpha 1)
- CDKAL1 (CDKAL1 threonylcarbamoyladenosine tRNA methylthiotransferase)
- PLOD2 (procollagen-lysine,2-oxoglutarate 5-dioxygenase 2)
- PCBP2 (poly(rC) binding protein 2)
- OXR1 (oxidation resistance 1)
- RNF145 (ring finger protein 145)
- AGFG1 (ArfGAP with FG repeats 1)
- RTN4 (reticulon 4)
- CADM1 (cell adhesion molecule 1)
- NRG1 (neuregulin 1)
- GPC6 (glypican 6)
- TNIP1 (TNFAIP3 interacting protein 1)
- MATR3 (matrin 3)
- RPL11 (ribosomal protein L11)
- AHDC1 (AT-hook DNA binding motif containing 1)
- ANLN (anillin, actin binding protein)
- RERE (arginine-glutamic acid dipeptide repeats)
- RPLP1 (ribosomal protein lateral stalk subunit P1)
- PAN3 (poly(A) specific ribonuclease subunit PAN3)
- KHDC4 (KH domain containing 4, pre-mRNA splicing factor)
- FTH1 (ferritin heavy chain 1)
- SETBP1 (SET binding protein 1)
- AUTS2 (activator of transcription and developmental regulator AUTS2)
- NAMPT (nicotinamide phosphoribosyltransferase)
- ZNF292 (zinc finger protein 292)
- SAMD4A (sterile alpha motif domain containing 4A)
- NDRG1 (N-myc downstream regulated 1)
- PABPC1 (poly(A) binding protein cytoplasmic 1)
- HNRNPA2B1 (heterogeneous nuclear ribonucleoprotein A2/B1)
- TENT5A (terminal nucleotidyltransferase 5A)
- KIRREL1 (kirre like nephrin family adhesion molecule 1)
- AVL9 (AVL9 cell migration associated)
- TOP2A (DNA topoisomerase II alpha)
- FOXJ3 (forkhead box J3)
- TAC4 (tachykinin precursor 4)
- HSPA8 (heat shock protein family A (Hsp70) member 8)
- CEP43 (centrosomal protein 43)
- PPP1R15A (protein phosphatase 1 regulatory subunit 15A)
- SMAD3 (SMAD family member 3)
- RBMS3 (RNA binding motif single stranded interacting protein 3)
- MAPKAPK2 (MAPK activated protein kinase 2)
- LOXL2 (lysyl oxidase like 2)
- PNISR (PNN interacting serine and arginine rich protein)
- RACK1 (receptor for activated C kinase 1)
- TAS2R14 (taste 2 receptor member 14)
- RAD23B (RAD23 nucleotide excision repair protein B)
- PRKD3 (protein kinase D3)
- TENM3 (teneurin transmembrane protein 3)
- ECE1 (endothelin converting enzyme 1)
- GRK5 (G protein-coupled receptor kinase 5)
- DIAPH1 (diaphanous related formin 1)
- ARL6IP1 (ARL6 interacting reticulophagy regulator 1)
- HIVEP2 (HIVEP zinc finger 2)
- GPATCH8 (G-patch domain containing 8)
- NDUFV2 (NADH:ubiquinone oxidoreductase core subunit V2)
- RASA3 (RAS p21 protein activator 3)
- NALF1 (NALCN channel auxiliary factor 1)
- SREK1IP1 (SREK1 interacting protein 1)
- DNAJB6 (DnaJ heat shock protein family (Hsp40) member B6)
- TKT (transketolase)
- UBE3A (ubiquitin protein ligase E3A)
- SNAP25 (synaptosome associated protein 25)
- DYRK1A (dual specificity tyrosine phosphorylation regulated kinase 1A)
- ANXA2 (annexin A2)
- EEF1A1 (eukaryotic translation elongation factor 1 alpha 1)
- CHMP4B (charged multivesicular body protein 4B)
- CDC27 (cell division cycle 27)
- PRPF39 (pre-mRNA processing factor 39)
- USP12 (ubiquitin specific peptidase 12)
- KMT2E (lysine methyltransferase 2E (inactive))
- EIF3E (eukaryotic translation initiation factor 3 subunit E)
- LRBA (LPS responsive beige-like anchor protein)

Decreased expression (100):
SPARC, HSPA5, MAP1B, HSP90B1, IGFBP3, PDIA3, B2M, HLA-B, EGFR, TMSB10, TMEM165, GOLGA4, CALU, GFPT1, AKAP9, RABGEF1, SEC31A, COL1A2, HLA-C, P4HA1, TIMP3, HYCC1, F3, SEC24D, MYADM,
TGFBI, LRRFIP1, PPFIBP1, GBE1, ANKRD17, MT2A, CANX, COL5A2, ESYT2, ZCCHC7, VIM, TMEM158, STC1, SDC4, COL1A1, VCL, TFPI, IQGAP1, IGFBP7, GAPDH, LMAN1, DLG1, UBE2D3, IL6, RND3,
CDK13, SPAG9, P4HB, SRSF11, COPA, WSB1, LDHA, GNB1, TMED9, AGAP1, USP9Y, MARCKS, FSCN1, ZFAND3, USP34, MAP1LC3B, TAGLN2, RAB1A, LGALS3, PRKCA, TBC1D23, PTGES2, KIF1B, CIRSR, RAPGEF2,
PNPLA8, SLC38A2, KAZN, ZSWIM6, MTDH, SEC24A, HIP1, ASPH, PDIA6, GPBP1, CMIP, LMNA, LOX, PHF20, COPB2, UBE2H, MYO9A, TMEM41B, RAB31, MINDY2, KYNU, ATP2C1, UMAD1, TNS3, ETS1

Set: Phenytoin (sodium)_SW 1088
Phenytoin (sodium) perturbation in SW 1088 cell line (Tahoe Therapeutics)
